Organism: Mus musculus
Source: Enrichr library Gene Perturbations from GEO
Set type: genes differentially expressed after knockdown, knockout, mutation or overexpression of the named gene
Resource: http://www.ncbi.nlm.nih.gov/geo/

Up-regulated or higher (351):
1110002E22Rik, 1700120C14Rik, 3000002C10Rik, Aamdc, Aamp, Abca8a, Abcc9, Acta1, Actn3, Adipoq, Adipor1, Adss1, Ahnak, Aimp2, Akr1b1, Alpk3, Angptl7, Arl3, Arl6ip5, Arpc3, Art3, Asb10, Asb11, Asb2, Atp1b2,
Atp6v1g1, B2m, BC023105, BC094435, Bgn, Bnip3, Bod1, Ca3, Cacna1s, Camk2g, Capns1, Carm1, Carnmt1, Casq1, Cbfb, Ccl21a, Ccn2, Cd74, Cd81, Cebpb, Cfd, Cfl2, Chac1, Chad, Cilp,
Cilp2, Clip1, Cmya5, Cnbp, Col1a1, Col1a2, Col6a1, Col6a2, Col6a3, Comp, Crip1, Csnk2b, Ctbp1, Ctsl, Cyb5a, Cyp2e1, Dbp, Dcn, Dctn1, Ddit4l, Des, Dmpk, Dnase1l1, Dpt, Drap1,
Dynll2, Eef1a1, Eef1a2, Eef1b2, Eef2, Ehbp1l1, Eif1, Eif3e, Eif4g1, Eif5a, Ero1a, Exoc7, Fasn, Fkbp3, Fkbp9, Fmod, Fstl1, Fth1, Gabarap, Gamt, Ghitm, Glul, Gm10268, Gm10269, Gm10335,
Gm10709, Gm12191, Gm13430, GM19558, Gm2606, Gm2710, Gm6402, Gmpr, Golga4, Gpi1, Gpx1, Gpx3, Gsn, Gstm2, Gstp1, Gyg1, H1f2, H3f5, Hba-a2, Hbb-b1, Hjv, Hk2, Hmgb1, Hnrnpul1, Hoxc10,
Hrc, Hspb8, Ifitm2, Igfbp5, Igfbp6, Iigp1, Irs1, Itgbl1, Itm2a, Itm2b, Itm2c, Jph2, Jsrp1, Jund, Kdelr1, Kera, Klf9, Klhl40, Klhl41, Lamp1, Lce3b, Ldha, Lgals1, Lmcd1, LOC100044627,
LOC100503055, LOC100503721, LOC630855, Lpl, Lum, Macrod1, Maf, Map1lc3a, Mbnl1, Mef2c, Mfap4, Mgp, Mid1ip1, Mknk2, Mlip, Mn1, Morf4l1, Morf4l1-ps1, Pfn2, Mt2, Psap, Mup7, Mxra8, Mybpc1, Mybpc2,
Mybph, Myf6, Myh2, Myl1, Mylk2, Mylk4, Myo18a, Myom1, Myom2, Mypn, Naca, Ndufs6, Neat1, Nfix, Nrap, Nudt3, Oaz1, Park7, Pbxip1, Pcolce, Pdcd5, Pde4dip, Pdk2, Pdlim3, Pebp1,
Pfkm, Pfn1, Pgm2, Phkg1, Pitpna, Pkm, Plec, Plin4, Pnrc1, Polr2l, Pomp, Ppia, Ppp1r14c, Prkag3, Prmt1, Prpf19, Prxl2b, Psma3, Psma5, Psmb7, Psmc3, Psmd6, Ptp4a2, Pxmp2, Tns1,
Rbfox1, Rdx, Rgcc, Rhob, Rhoq, Romo1, Rpa1, Rpl10, Rpl10a, Rpl13, Rpl13a, Rpl17, Rpl18, Rpl19, Rpl21, Rpl23, Rpl23a, Rpl26, Rpl27a, Rpl28, Rpl3, Rpl31-ps12, Rpl31-ps17, Rpl34, Rpl35,
Rpl35a, Rpl36al, Rpl36a, Rpl37a, Rpl38, Rpl39, Rpl3l, Rpl41, Rpl6, Rpl7, Rpl7a, Rpl8, Rplp0, Rplp2, Rps10, Rps11, Rps15, Rps15a, Rps16-ps2, Rps17, Rps18, Rps18-ps6, Rps2, Rps20, Rps21, Rps23,
Rps24, Rps27a, Rps27l, Rps28, Rps29, Rps3a1, Rps4x, Rps5, Rps7, Rps8, Rtl8a, Rtraf, Ryr1, S100a11, Scd1, Scn1b, Scn4b, Sec23a, Selenop, Selenow, Serf2, Serpinb6a, Serpinf1, Sgk1, Six2,
Skp1, Slc12a2, Smoc2, Smpx, Smr2, Smyd2, Snhg8, Snrk, Snrpb, Snx17, Snx24, Xdh, Sparc, Stac3, Stat5b, Synm, Tcap, Tceal9, Tecr, Tef, Thbs4, Timp2, Timp3, Tmem52, Tmem87a,
Tmod4, Tmsb4x, Tnmd, Tnnt3, Tpm2, Tsc22d3, Ttn, Ubb-ps, Ubc, Ube2d1, Ube2e1, Ube2l3, Ugp2, Usp10, Usp2, Usp47, Vcp, Vim, Wbp2, Wnk1, Ybx1, Ybx3, Ywhae, Ywhag, Zfp106

Down-regulated or lower (249):
Acadl, Acadvl, Acat1, Aco2, Acot13, Acsl1, Actg1, Actn2, Amd1, Ankrd23, Apoo, Aqp1, Asb5, Atp1a2, Atp1b1, Atp2a1, Atp5f1a, Atp5f1b, Atp5f1c, Atp5f1d, Atp5f1e, Atp5mc1, Atp5mc3, Atp5me, Atp5mf,
Atp5mj, Atp5mk, Atp5pb, Atp5pd, Atp5pf, Atp5po, C1qbp, Cacybp, Capn3, Cbr2, Ccdc142, Cct3, Cct6a, Cd24a, Cdc34, Cdc5l, Chchd10, Chchd2, Cisd1, Ckm, Ckmt2, Cluh, Coq5, Coq7, Coq9,
Cox4i1, Cox5a, Cox5b, Cox6a2, Cox6b1, Cox6c, Cox7a1, Cox7a2, Cox7c, Coxfa4, Cpt1b, Cryab, Cs, Csde1, Cst3, Cyc1, Dhrs7c, Dlat, Eef1g, Endog, Eno3, Etfa, Etfb, Fabp3, Fastk,
Fdx1, Fh1, Gapdh, Gatd3a, Glrx5, Cycs, Gm10221, Gm12481, Gm16374, Gm4076, Gm5526, Gm5805, Gm6788, Gng11, Got1, Got2, Gpc1, Hadh, Hadha, Hadhb, Higd2a, Hspa8, Hspb1, Hspb6, Hspd1,
Hspe1, Hsph1, Idh3a, Idh3b, Idh3g, Immt, Inpp5a, Isca1, Iscu, Kcng4, Kdg4, Ldb3, Dld, LOC100504949, Lpin1, Ly6a, Mcrip2, Mdh1, Mdh2, Mfn2, Mgst3, Micos10, Micos13, Mmadhc, Mpc1,
Mrfap1, Mrpl12, Mrpl30, Mrpl4, Msrb1, Msrb3, Myh4, Nars1, Ndufa1, Ndufa10, Ndufa11, Ndufa12, Ndufa13, Ndufa5, Ndufa6, Ndufa7, Ndufa8, Ndufa9, Ndufab1, Ndufb10, Ndufb11, Ndufb2, Ndufb3, Ndufb5, Ndufb6,
Ndufb7, Ndufb8, Ndufb9, Ndufc1, Ndufc2, Ndufs1, Ndufs2, Ndufs3, Ndufs4, Ndufs7, Ndufs8, Ndufv1, Ndufv2, Ndufv3, Neb, Nme2, Nmrk2, Npc1, Nr1d1, Nrep, Oip5os1, Oxct1, Paip2, Pdha1, Pdhb,
Pdk4, Pgam2, Phb1, Phyh, Pkdcc, Pmpcb, Pnpla2, Polr2m, Ppp1r3c, Pptc7, Prdx3, Prdx5, Psmd8, Rab10, Rab7, Rgs5, Rpl18a, Rpl4, Rxrg, Sar1b, Sdha, Sdhb, Sdhc, Sdhd, Sgca,
Sh3bgr, Shisa4, Slc25a11, Slc25a12, Slc25a3, Slc25a4, Slc37a4, Slc38a4, Slc47a1, Smox, Smyd1, Srsf5, Stard7, Sucla2, Suclg1, Tacc2, Me1, Tfrc, Timm10, Timm17a, Timm23, Tle5, Tmem38a, Tnip1, Tnnc2,
Tnni2, Tomm5, Trp53inp2, Tspan3, Ttll7, Tuba4a, Txn2, Txnip, Ubac1, Uba52, Ubxn1, Uqcr10, Uqcr11, Uqcrb, Uqcrc1, Uqcrc2, Uqcrfs1, Uqcrh, Uqcrq, Usp5, Vdac1, Vdac2, Vdac3, Vegfb

Gene set: Ppargc1b Hypomorphic Mutation mouse GSE6210 sample 722
Study: GSE6210
